# levomepromazine-7399

Organism: Homo sapiens
Source: Harmonizome dataset CMAP Signatures of Differentially Expressed Genes for Small Molecules
Set type: small molecule perturbation
Association: gene-small molecule associations by differential expression of gene following small molecule perturbation
Measurement: gene expression by microarray

Increased expression (98):
- KRT33A (keratin 33A)
- KLHL4 (kelch like family member 4)
- CBX2 (chromobox 2)
- STC1 (stanniocalcin 1)
- MPPE1 (metallophosphoesterase 1)
- CCNJ (cyclin J)
- ARHGEF10L (Rho guanine nucleotide exchange factor 10 like)
- PPP4R3B (protein phosphatase 4 regulatory subunit 3B)
- CDKN1C (cyclin dependent kinase inhibitor 1C)
- KLHL24 (kelch like family member 24)
- TNFAIP3 (TNF alpha induced protein 3)
- RELB (RELB proto-oncogene, NF-kB subunit)
- TRIM23 (tripartite motif containing 23)
- CEACAM3 (CEA cell adhesion molecule 3)
- CHAC1 (ChaC glutathione specific gamma-glutamylcyclotransferase 1)
- BDKRB1 (bradykinin receptor B1)
- CGA (glycoprotein hormones, alpha polypeptide)
- G3BP1 (G3BP stress granule assembly factor 1)
- KLHL28 (kelch like family member 28)
- EFNA3 (ephrin A3)
- PER1 (period circadian regulator 1)
- KCNK12 (potassium two pore domain channel subfamily K member 12)
- INSIG1 (insulin induced gene 1)
- HSD17B8 (hydroxysteroid 17-beta dehydrogenase 8)
- GAB1 (GRB2 associated binding protein 1)
- STK17B (serine/threonine kinase 17b)
- FGFR1 (fibroblast growth factor receptor 1)
- COPE (coat protein complex I subunit epsilon)
- TESK2 (testis associated actin remodelling kinase 2)
- ICAM1 (intercellular adhesion molecule 1)
- CLEC1A (C-type lectin domain family 1 member A)
- ELL (elongation factor for RNA polymerase II)
- MYO15A (myosin XVA)
- LSS (lanosterol synthase)
- ACAD10 (acyl-CoA dehydrogenase family member 10)
- TANC2 (tetratricopeptide repeat, ankyrin repeat and coiled-coil containing 2)
- ACE (angiotensin I converting enzyme)
- FOXL1 (forkhead box L1)
- CACNB3 (calcium voltage-gated channel auxiliary subunit beta 3)
- APOC1 (apolipoprotein C1)
- SQSTM1 (sequestosome 1)
- CACNA1I (calcium voltage-gated channel subunit alpha1 I)
- LMNA (lamin A/C)
- STARD3 (StAR related lipid transfer domain containing 3)
- CSHL1 (chorionic somatomammotropin hormone like 1)
- NFKBIB (NFKB inhibitor beta)
- POMT2 (protein O-mannosyltransferase 2)
- LRRK1 (leucine rich repeat kinase 1)
- CACNA1A (calcium voltage-gated channel subunit alpha1 A)
- CYP3A4 (cytochrome P450 family 3 subfamily A member 4)
- TBC1D30 (TBC1 domain family member 30)
- GRTP1 (growth hormone regulated TBC protein 1)
- ZNF592 (zinc finger protein 592)
- DPP4 (dipeptidyl peptidase 4)
- KLHL29 (kelch like family member 29)
- KLF13 (KLF transcription factor 13)
- MYOZ3 (myozenin 3)
- LRRC23 (leucine rich repeat containing 23)
- SIDT2 (SID1 transmembrane family member 2)
- RGS14 (regulator of G protein signaling 14)
- SPTAN1 (spectrin alpha, non-erythrocytic 1)
- DRP2 (dystrophin related protein 2)
- LINC00597 (long independently transcribed non-coding RNA 597)
- PPP1R3D (protein phosphatase 1 regulatory subunit 3D)
- QPCTL (glutaminyl-peptide cyclotransferase like)
- SERHL2 (serine hydrolase like 2)
- PLSCR4 (phospholipid scramblase 4)
- ANKMY1 (ankyrin repeat and MYND domain containing 1)
- DPYSL4 (dihydropyrimidinase like 4)
- P2RX4 (purinergic receptor P2X 4)
- CLTA (clathrin light chain A)
- SLC17A5 (solute carrier family 17 member 5)
- NUPR1 (nuclear protein 1, transcriptional regulator)
- TNK1 (tyrosine kinase non receptor 1)
- CCNG2 (cyclin G2)
- VCL (vinculin)
- SYT13 (synaptotagmin 13)
- MYLIP (myosin regulatory light chain interacting protein)
- PTPN2 (protein tyrosine phosphatase non-receptor type 2)
- TRIB3 (tribbles pseudokinase 3)
- TSC22D2 (TSC22 domain family member 2)
- DDIT3 (DNA damage inducible transcript 3)
- ERO1B (endoplasmic reticulum oxidoreductase 1 beta)
- GOLGA2 (golgin A2)
- HERPUD1 (homocysteine inducible ER protein with ubiquitin like domain 1)
- FAM186A (family with sequence similarity 186 member A)
- RPRM (reprimo, TP53 dependent G2 arrest mediator homolog)
- ZNF277 (zinc finger protein 277)
- ORC5 (origin recognition complex subunit 5)
- MGAT4A (alpha-1,3-mannosyl-glycoprotein 4-beta-N-acetylglucosaminyltransferase A)
- DDR1-DT (DDR1 divergent transcript)
- ZFHX3 (zinc finger homeobox 3)
- CTNND2 (catenin delta 2)
- FYB1 (FYN binding protein 1)
- SPOCK3 (SPARC (osteonectin), cwcv and kazal like domains proteoglycan 3)
- PCYT2 (phosphate cytidylyltransferase 2, ethanolamine)
- AIM2 (absent in melanoma 2)
- CCL21 (C-C motif chemokine ligand 21)

Decreased expression (97):
- TMEM132A (transmembrane protein 132A)
- RFWD3 (ring finger and WD repeat domain 3)
- LRRC61 (leucine rich repeat containing 61)
- LOC202181
- C1orf159 (chromosome 1 open reading frame 159)
- MAST3 (microtubule associated serine/threonine kinase 3)
- PTK7 (protein tyrosine kinase 7 (inactive))
- VGF (VGF nerve growth factor inducible)
- NDE1 (nudE neurodevelopment protein 1)
- SLC22A4 (solute carrier family 22 member 4)
- CWF19L1 (CWF19 like cell cycle control factor 1)
- SPRYD7 (SPRY domain containing 7)
- GPRASP1 (G protein-coupled receptor associated sorting protein 1)
- MOCS3 (molybdenum cofactor synthesis 3)
- BATF3 (basic leucine zipper ATF-like transcription factor 3)
- ZNF10 (zinc finger protein 10)
- FHIP2B (FHF complex subunit HOOK interacting protein 2B)
- DFFB (DNA fragmentation factor subunit beta)
- KRT6A (keratin 6A)
- TMEM8B (transmembrane protein 8B)
- ASB6 (ankyrin repeat and SOCS box containing 6)
- INCENP (inner centromere protein)
- JCAD (junctional cadherin 5 associated)
- SYNPO (synaptopodin)
- MBTPS2 (membrane bound transcription factor peptidase, site 2)
- ADGRF1 (adhesion G protein-coupled receptor F1)
- TXLNG (taxilin gamma)
- SNIP1 (Smad nuclear interacting protein 1)
- DLEU1 (deleted in lymphocytic leukemia 1)
- PARPBP (PARP1 binding protein)
- BCAS3 (BCAS3 microtubule associated cell migration factor)
- DENND2B (DENN domain containing 2B)
- ACTR8 (actin related protein 8)
- NOL6 (nucleolar protein 6)
- DNA2 (DNA replication helicase/nuclease 2)
- DENND5B (DENN domain containing 5B)
- ALDH3A1 (aldehyde dehydrogenase 3 family member A1)
- ARAP3 (ArfGAP with RhoGAP domain, ankyrin repeat and PH domain 3)
- DYRK3 (dual specificity tyrosine phosphorylation regulated kinase 3)
- AAAS (aladin WD repeat nucleoporin)
- KATNIP (katanin interacting protein)
- BBOF1 (basal body orientation factor 1)
- KLHL36 (kelch like family member 36)
- F3 (coagulation factor III, tissue factor)
- ZNF671 (zinc finger protein 671)
- AKR1B1 (aldo-keto reductase family 1 member B)
- RGS17 (regulator of G protein signaling 17)
- CA5BP1 (carbonic anhydrase 5B pseudogene 1)
- IL4R (interleukin 4 receptor)
- BRCA2 (BRCA2 DNA repair associated)
- ABCB8 (ATP binding cassette subfamily B member 8)
- ANKRD13C-DT (ANKRD13C divergent transcript)
- AGMAT (agmatinase (putative))
- ERAP2 (endoplasmic reticulum aminopeptidase 2)
- WDR4 (WDR4 tRNA N7-guanosine methyltransferase non-catalytic subunit)
- RIN1 (Ras and Rab interactor 1)
- PAK3 (p21 (RAC1) activated kinase 3)
- CCS (copper chaperone for superoxide dismutase)
- CDK3 (cyclin dependent kinase 3)
- ZNF280D (zinc finger protein 280D)
- MCRS1 (microspherule protein 1)
- CHST10 (carbohydrate sulfotransferase 10)
- UGT8 (UDP glycosyltransferase 8)
- BRIP1 (BRCA1 interacting DNA helicase 1)
- CFAP69 (cilia and flagella associated protein 69)
- SIDT1 (SID1 transmembrane family member 1)
- DLEU2 (deleted in lymphocytic leukemia 2)
- MPP3 (MAGUK p55 scaffold protein 3)
- RNF2 (ring finger protein 2)
- MYL5 (myosin light chain 5)
- H3C3 (H3 clustered histone 3)
- RCC1L (RCC1 like)
- OR7E47P (olfactory receptor family 7 subfamily E member 47 pseudogene)
- POLR1F (RNA polymerase I subunit F)
- NT5M (5',3'-nucleotidase, mitochondrial)
- NR1H3 (nuclear receptor subfamily 1 group H member 3)
- SCN8A (sodium voltage-gated channel alpha subunit 8)
- ERMAP (erythroblast membrane associated protein (Scianna blood group))
- ETAA1 (ETAA1 activator of ATR kinase)
- TMA16 (translation machinery associated 16 homolog)
- ETNK2 (ethanolamine kinase 2)
- CLEC16A (C-type lectin domain containing 16A)
- YOD1 (YOD1 deubiquitinase)
- LUC7L (LUC7 like)
- CPAP (centrosome assembly and centriole elongation protein)
- EYA3 (EYA transcriptional coactivator and phosphatase 3)
- CDADC1 (cytidine and dCMP deaminase domain containing 1)
- MTCL1 (microtubule crosslinking factor 1)
- TSPAN2 (tetraspanin 2)
- H2BC11 (H2B clustered histone 11)
- CHST2 (carbohydrate sulfotransferase 2)
- ST3GAL5 (ST3 beta-galactoside alpha-2,3-sialyltransferase 5)
- RARS1 (arginyl-tRNA synthetase 1)
- ZNF215 (zinc finger protein 215)
- HOXC8 (homeobox C8)
- GTF3C5 (general transcription factor IIIC subunit 5)
- BGLAP (bone gamma-carboxyglutamate protein)
